CPC004 PC3 6H-erythrosine sodium-10.0
Homo sapiens, Enrichr library LINCS L1000 Chem Pert

Set type: genes differentially expressed after treatment with a drug or compound
Resource: https://clue.io/

Up-regulated or higher (16):
- NPTN (neuroplastin)
- RASGRP2 (RAS guanyl releasing protein 2)
- BIRC3 (baculoviral IAP repeat containing 3)
- WDR26 (WD repeat domain 26)
- GSDME (gasdermin E)
- ADRB3 (adrenoceptor beta 3)
- CLCNKB (chloride voltage-gated channel Kb)
- C6orf62 (chromosome 6 open reading frame 62)
- HLA-DRA (major histocompatibility complex, class II, DR alpha)
- EYA2 (EYA transcriptional coactivator and phosphatase 2)
- ATP6V0C (ATPase H+ transporting V0 subunit c)
- PTPN21 (protein tyrosine phosphatase non-receptor type 21)
- TSKU (tsukushi, small leucine rich proteoglycan)
- ACKR4 (atypical chemokine receptor 4)
- NRP1 (neuropilin 1)
- NPAS1 (neuronal PAS domain protein 1)

Down-regulated or lower (19):
- ATG4B (autophagy related 4B cysteine peptidase)
- BCAT2 (branched chain amino acid transaminase 2)
- CASK (calcium/calmodulin dependent serine protein kinase)
- CHN2 (chimerin 2)
- COL11A2 (collagen type XI alpha 2 chain)
- COL5A1 (collagen type V alpha 1 chain)
- DFFB (DNA fragmentation factor subunit beta)
- DHX34 (DExH-box helicase 34)
- DTNA (dystrobrevin alpha)
- DVL1 (dishevelled segment polarity protein 1)
- EPS8L2 (EPS8 signaling adaptor L2)
- EXTL3 (exostosin like glycosyltransferase 3)
- GRID2 (glutamate ionotropic receptor delta type subunit 2)
- HAVCR1 (hepatitis A virus cellular receptor 1)
- HIKESHI (heat shock protein nuclear import factor hikeshi)
- INTS15 (integrator complex subunit 15)
- RFC2 (replication factor C subunit 2)
- SUPV3L1 (Suv3 like RNA helicase)
- UBE3B (ubiquitin protein ligase E3B)
